fluphenazine-1237
Homo sapiens, Harmonizome dataset CMAP Signatures of Differentially Expressed Genes for Small Molecules

Set type: small molecule perturbation
Association: gene-small molecule associations by differential expression of gene following small molecule perturbation
Measurement: gene expression by microarray

Increased expression (99):
ABCC3 AMDHD2 APBB2 APOE ARTN C1orf54 CAPN10 CARS1 CCL20 CCNT2 CDKN1A CDKN1C CHMP6 CIDEB CLEC2B CSGALNACT1 CTNS CXCL5 DHRS12 DNAJB5 EFNB3 EIF1AY ENTPD1 ENTPD7 ERAP1
FABP3 FAM174B FGF6 FOS GPR137 HDAC11 HERPUD1 HHIPL2 HMOX1 HOXA4 HOXC5 IKBKB IL1A IL24 ING2 ING4 INSIG1 KCNAB1 KRT16 LMF1 LMF2 LRFN4 LTB MAP1S MAP3K7CL
MEGF9 METTL5 MFHAS1 MFNG MIA2 MLYCD MORN1 MRAS MTA1 MUC5B NCAPH2 NR2F6 NUPR1 OAS1 OSBP2 PBXIP1 PCM1 PDGFB PILRA PIM2 PNMA2 PSORS1C1 PTAFR REX1BD RGS14
RPS17P5 RTEL1 SBF1 SCD SLC31A1 SLC9A2 SMARCA2 SMARCD3 TBXA2R TIMELESS TJP3 TLE2 TLR2 TMEFF1 TMEM212 TMEM231 TMEM259 TNFAIP3 TNS4 TRABD TRIM29 USB1 VWA1 ZXDB

Decreased expression (98):
CMKLR2 SLC25A28 PARD6A ZBTB48 TGFB3 ZNF669 NOL12 SPAG16 AFAP1 MRPL28 ABTB2 USP6 KBTBD11 HOMER2 ANXA2P3 PPRC1 ANOS1 BDH1 RNF31 CADPS2 MILR1 RAB33B STAG3 MNS1 ERF
MANBA PALMD TMEM132A CGREF1 ACADSB USP18 HROB MRM1 TXLNG HSD17B8 PRR14L LPAR3 CCNT1 LRP5L FAM120C NDP MTERF4 BMP4 ZNF770 HIRIP3 TINAGL1 CAMTA2 SPEG PTGFR OLFML2A
HOXC10 BTBD8 SCRN3 MAGEF1 CA11 FAM169A ARRB2 SLC1A3 LYPD1 APOLD1 TAF4B MED15 ACBD4 UBA5 PARP16 DENND4A PIK3R2 CNTNAP3B MATN3 PLEKHM2 KIAA0753 MFSD6 E2F8 PARN MMP9
SERTAD3 HOXA2 RNF2 CHST10 COBL MOB3B PRR4 MRPL44 ZNF8 DUSP8 TMEM62 CEP72 MEIS1 PRPH PPDPF GRWD1 ZSCAN5A EFNA3 BCHE DHRS11 CUL9 USP5 CLCN5
